Gene list: CCDC85B
Species: Homo sapiens
Database: Harmonizome dataset LINCS L1000 CMAP CRISPR Knockout Consensus Signatures
Description: coiled-coil domain containing 85B. Hepatitis delta virus (HDV) is a pathogenic human virus whose RNA genome and replication cycle resemble those of plant viroids. Delta-interacting protein A (DIPA), a cellular gene product, has been found to have homology to hepatitis delta virus antigen (HDAg). DIPA interacts with the viral antigen, HDAg, and can affect HDV replication in vitro. [provided by RefSeq, Jul 2008] (NCBI Entrez Gene Database, 11007)
Link: https://ncbi.nlm.nih.gov/gene/11007
Set type: gene perturbation
Association: gene-gene associations by differential expression of gene A following perturbation of gene B
Measurement: gene expression by L1000 assay

Increased expression (249):
PROM1, EGR1, IFI6, TMEM176B, XPO7, CCN2, HMGCS1, RPS4Y1, IFI27, MFAP5, GATM, MX1, C3, IFI44L, AOC1, G0S2, CXCR4, ISG15, PAN2, ADIRF, TSPAN8, TWIST1, FBLN2, MGP, ACKR3,
EIF1AY, CD93, IFIT1, RGS5, COL16A1, LAMB1, CXCL12, DCN, ACTA2, TIMM17B, ASPN, CASP2, LAMC1, ITIH5, CYB5R2, CCNA2, AMOTL2, IFITM1, MAB21L2, MTUS1, HOPX, HIP1R, SPARC, THBS2, PNMA2,
FSTL1, AEBP1, MXRA5, CRYAB, ISLR, SDC1, SERPINA5, PFKFB3, C1QA, C1QB, ANK2, IGF1, IDH2, OLFML3, LEF1, SHOX2, PTGIS, HSPB8, VWF, LAMP5, COLEC11, TNFRSF10B, COL14A1, AOX1, MAGEA3,
COL4A1, GOLGA8H, LAMA2, STC1, CP, HERC5, CXCL14, IFI44, NFATC3, BGN, SLC7A1, DEFB1, TMEM176A, PARP12, PCDH9, ARHGEF10, MX2, CLDN5, OGN, TBC1D9, COL11A1, RSAD2, PLLP, ACADVL, OAS2,
EFHD1, NCAM1, ASS1, PDZRN3, HNRNPA3, TSPAN7, LIPG, RNASE1, OLFM4, PLK1, OAS3, PLXNA1, SERPINB5, LGALS4, ECM1, TNNC1, PDGFD, CRISPLD2, GPX3, STK39, PDLIM5, PCOLCE, IGFBP5, KIF13B, AZGP1,
TFF3, SERPINA3, SAMD4A, ANPEP, SPRY4, KLK11, AOPEP, POU2AF1, GNAS, GALNT6, TYMS, MAP4, SETBP1, ACSL1, KDM5D, RGS16, CYRIA, KRT23, SUB1, GOLGA8A, ANGPTL2, POGLUT2, FABP4, AQP1, DVL3,
SLC39A14, TM9SF3, COL6A2, LZTFL1, ZFPM2, NT5E, CPS1, ECM2, LHFPL6, PTPRD, NEBL, SLC2A10, VCAN, FMOD, EPB41L3, COL1A2, OLFML2B, SCNN1A, ACTC1, HSPA2, PPIF, HBEGF, GOT1, SQLE, CXCL5,
GREB1, DBN1, HOMER1, TTC39A, C1S, SYNM, AKAP12, SORBS3, ATP2A2, XAF1, TNS1, CDK5RAP3, NID2, RRBP1, VPREB1, IRAK1, DUSP5, DNAJB2, TNKS, CHST2, DUSP6, ATP1A2, USP32P2, NOS3, LAMA4,
SCD, SPARCL1, RCAN1, C14orf132, ANGPT2, CHST15, ADAMTS5, KRT16, APOLD1, FGFR1, SLC38A1, IFITM2, NOTCH1, GSTP1, AKR1B1, OAS1, SERPINF1, CX3CL1, LGR5, NEFM, OLFML1, MGLL, CD38, JUP, ZFHX4,
ALDH1A2, KLK10, COL5A1, DES, POU4F1, SHLD2, UGT8, KLF2, NEAT1, H1-10, SRSF5, ELAC2, CX3CR1, PDGFRB, FOXN3, DHRS2, MPHOSPH9, LUM, TBC1D1, SASH1, NINL, KCNE4, IFITM3, OMD

Decreased expression (248):
ACAT2, NRGN, CITED2, BPHL, NTS, CSRP3, CPA3, CD59, TPSAB1, CD52, MPO, XIC, FBXO11, CLC, CST7, PPP3CA, ITM2A, MICAL2, PRKACB, CLNS1A, BASP1, YME1L1, APOC1, NVL, PAK1,
CD48, FOLR1, PRTN3, EIF5, BCL11A, IKBKE, GPR88, CXADR, LSM5, ZNF395, ENC1, ANO3, SNAP25, PRG2, CEP57, CD36, SGMS1, ARL6IP5, GLIPR1, REEP5, SLC27A2, CRISP3, DCXR, CAMK2N1, SPTSSA,
CRYM, EED, TMEM126B, CNIH4, NELL2, PRKCB, TNFAIP8, MAP7, NT5DC2, MS4A3, RAD23B, FAM13A, CD9, TMEM14B, RIT1, F2RL1, FCER1A, TOX3, CNN3, IFNGR1, REPS2, SORT1, AZU1, ELANE, CTSW,
RNASE2, CDC42, NPR3, ALG8, HBD, TRAM1, MCTP1, LTF, TMEM158, JCHAIN, NEDD9, STXBP2, ACTN1, H2BC5, PF4, PRKAR2B, FYB1, THAP12, SLC15A2, LXN, CORO1C, PLEKHF2, AUTS2, KRCC1, RAB32,
SERPINE2, TNFSF10, MED17, LITAF, ATP8B1, ACP3, TSPAN6, RDH11, MLLT3, ADGRE1, MAT2B, UXT, CCL15, GDE1, SAP30, PTGS2, HPGD, CAMP, FIG4, CADM1, MAPK1, ANKRD49, RSL24D1, COMMD10, CTSG,
SLC2A3, GATA2, SKAP2, CD58, CXCL13, FADD, AMIGO2, CGA, OCRL, PDIA3, TFEC, FDX1, NPC2, LGALS2, RAP1A, BTG3, PSTPIP1, RETN, RAB38, PDP1, SLC17A4, NIT2, PTPN22, ACOT13, HPGDS,
LYPD1, ACTR2, APOBEC3B, ITPR1, CHMP6, PPBP, RPS5, TYR, LSP1, MYLIP, SNX13, IL2RG, PON2, MRPL11, DHCR7, GABRA5, HSD17B12, GSTO1, CHKB, RPP40, DEFA4, NME4, EDN1, OPN3, DYNLT1,
IL6R, BCL2A1, GFOD3P, MBOAT7, NARS2, RALB, TGFB1, MAP3K5, CCKBR, MNDA, MERTK, EFHC2, SSR1, PDCD10, SLC37A4, TDP2, LYRM4, YAP1, AP1S2, IDH1, EAPP, RNASE3, TMEM50B, STEAP1, FST,
HINT1, ZNF430, UGP2, OGFRL1, GCA, KLRB1, EPX, OAZ3, RPS6KA5, CHST1, DUSP2, C11orf58, ME2, CPB1, MTARC1, GBE1, SELENOT, H2AC8, ZSCAN16, EIF3M, PIK3R1, SFTPC, RERE, MICA, CAB39,
IFT46, H1-2, MRPL35, METTL9, PSPH, VIPR1, KRT5, ABCC4, GPSM3, GAD2, FCMR, GPM6A, EEF1B2, DDOST, CCN6, CTSS, NELL1, POLR2G, RAB4A, PPM1B, COPS2, AHSG, ECHDC3
